LJP009 HT29 24H-KIN001-265-1.11
Homo sapiens, Enrichr library LINCS L1000 Chem Pert

Set type: genes differentially expressed after treatment with a drug or compound
Resource: https://clue.io/

Up-regulated or higher (34):
- HOXC6 (homeobox C6)
- SCGB2A2 (secretoglobin family 2A member 2)
- HOXC10 (homeobox C10)
- AOC1 (amine oxidase copper containing 1)
- HS3ST3A1 (heparan sulfate-glucosamine 3-sulfotransferase 3A1)
- BEX1 (brain expressed X-linked 1)
- DTX4 (deltex E3 ubiquitin ligase 4)
- TM9SF3 (transmembrane 9 superfamily member 3)
- PLAT (plasminogen activator, tissue type)
- PRKAR2B (protein kinase cAMP-dependent type II regulatory subunit beta)
- MMP10 (matrix metallopeptidase 10)
- CTSA (cathepsin A)
- KRT5 (keratin 5)
- PTPN13 (protein tyrosine phosphatase non-receptor type 13)
- PAPSS2 (3'-phosphoadenosine 5'-phosphosulfate synthase 2)
- MMUT (methylmalonyl-CoA mutase)
- MT1X (metallothionein 1X)
- FBXO11 (F-box protein 11)
- EPHX2 (epoxide hydrolase 2)
- RAB13 (RAB13, member RAS oncogene family)
- SPON2 (spondin 2)
- SLC3A1 (solute carrier family 3 member 1)
- COL11A1 (collagen type XI alpha 1 chain)
- SLC2A10 (solute carrier family 2 member 10)
- S100A14 (S100 calcium binding protein A14)
- THBS1 (thrombospondin 1)
- SUCLG2 (succinate-CoA ligase GDP-forming subunit beta)
- CLEC2B (C-type lectin domain family 2 member B)
- CDH1 (cadherin 1)
- CLEC11A (C-type lectin domain containing 11A)
- MTSS1 (MTSS I-BAR domain containing 1)
- NEAT1 (nuclear paraspeckle assembly transcript 1)
- GREM1 (gremlin 1, DAN family BMP antagonist)
- DDX17 (DEAD-box helicase 17)

Down-regulated or lower (46):
- AKR1C1 (aldo-keto reductase family 1 member C1)
- AKR1C2 (aldo-keto reductase family 1 member C2)
- AKR1C3 (aldo-keto reductase family 1 member C3)
- ALOX5 (arachidonate 5-lipoxygenase)
- AREG (amphiregulin)
- BAG2 (BAG cochaperone 2)
- BAG3 (BAG cochaperone 3)
- CAV1 (caveolin 1)
- CHST2 (carbohydrate sulfotransferase 2)
- CREB1 (cAMP responsive element binding protein 1)
- DES (desmin)
- DUSP6 (dual specificity phosphatase 6)
- EGR2 (early growth response 2)
- FABP5 (fatty acid binding protein 5)
- FHL1 (four and a half LIM domains 1)
- FOSL1 (FOS like 1, AP-1 transcription factor subunit)
- GEM (GTP binding protein overexpressed in skeletal muscle)
- HACD1 (3-hydroxyacyl-CoA dehydratase 1)
- HSPA14 (heat shock protein family A (Hsp70) member 14)
- HSPB8 (heat shock protein family B (small) member 8)
- IGHD (immunoglobulin heavy constant delta)
- IGKC (immunoglobulin kappa constant)
- IGKV1-5 (immunoglobulin kappa variable 1-5)
- IGKV4-1 (immunoglobulin kappa variable 4-1)
- IGLV3-19 (immunoglobulin lambda variable 3-19)
- ISG20 (interferon stimulated exonuclease gene 20)
- ITPR1 (inositol 1,4,5-trisphosphate receptor type 1)
- KRT81 (keratin 81)
- KYNU (kynureninase)
- LIMCH1 (LIM and calponin homology domains 1)
- LTF (lactotransferrin)
- NIBAN1 (niban apoptosis regulator 1)
- ODC1 (ornithine decarboxylase 1)
- POLR2I (RNA polymerase II subunit I)
- PROM1 (prominin 1)
- PRPF4 (pre-mRNA splicing tri-snRNP complex factor PRPF4)
- PRSS2 (serine protease 2)
- RGS2 (regulator of G protein signaling 2)
- RNASET2 (ribonuclease T2)
- RNH1 (ribonuclease/angiogenin inhibitor 1)
- RPP38 (ribonuclease P/MRP subunit p38)
- SOX9 (SRY-box transcription factor 9)
- SYNM (synemin)
- TES (testin LIM domain protein)
- TESC (tescalcin)
- TSPYL5 (TSPY like 5)
